AB-30-CR11_0.1uM
Homo sapiens, Harmonizome dataset NIBR DRUG-seq U2OS MoA Box Gene Expression Profiles

Dose=0.1uM, Bi-2536, Polo-like Kinase-1 (Plk-1) Inhibitors;Antimitotic Drugs targeting PLK1, BRD4 (Novartis, 11364421)

Link: https://pubchem.ncbi.nlm.nih.gov/compound/11364421
Set type: drug perturbation
Association: gene-drug perturbation associations by differential expression of gene following drug perturbation
Measurement: gene expression by RNA-seq

Increased expression (524):
MT2A, CDC20, SDC4, CCDC85B, TIMP1, HRNR, MT1E, PDLIM4, UPP1, BCL2L12, HSPA8, HMGA1, PHLDA2, KRT18, PLEC, TUBA1C, TIMM13, LINC02762, RANGAP1, NOP16, IMP4, BUD31, MAPKAPK2, TMBIM6, BOP1,
DYNLL2, SMAGP, IL18, MFSD2B, SSR3, TAF10, MLF2, LAMTOR1, ZYX, RHOF, MAP2K3, ARFGAP1, DVL1, MAPKAPK3, DRAP1, ADRM1, RPS2, KIFC3, BOLA2B, RHOC, LMNA, CSRP1, TPM2, TOMM40, UBTD1,
EIF3G, NOSIP, COPRS, AXL, CAVIN1, EFHD2, TUBB4B, NFKBIE, ETV4, PFN1, C11orf24, PUF60, ITGA3, PFDN2, VGF, CISD3, RUVBL2, JPT1, UCK2, TGM2, MT1X, BIRC5, RSL1D1, EBNA1BP2, DCXR,
SLC52A2, POLR2C, HPCAL1, NNMT, KCNH8, PHC2, MDH2, AIMP2, TOMM5, NTMT1, USB1, AURKAIP1, YWHAB, MT1H, MRPS34, CLIC1, DLGAP4, NUDC, GADD45GIP1, KRT34, SRMS, MYEOV, PRDX5, CCNB1, SLC25A39,
UBB, POLR3H, YKT6, OAZ2, OAZ1, RNASE1, SLC3A2, GUK1, NME1, YDJC, HSPD1, ITPA, ZNRD2, GRINA, ELOF1, COTL1, CCND1, SERF2, SLC25A21, MRPL36, TUBB6, SH3BGRL3, PPIB, MTLN, RPL35A,
PYCR1, SPHK1, SLC6A8, ATAD3A, SEC61A1, RPS19BP1, DYNLL1, SNU13, NIBAN2, MRTO4, ATP6V0B, CLUH, S100A10, NF2, POLR2J, ISOC2, TXNL4A, NCLN, GSTP1, CENPB, RNF114, ATP5F1B, PXDN, STUB1, DESI2,
MYL9, LOC112694756, HYAL2, HMOX2, ZNF598, RPL28, GRWD1, CCNI, ARPC4-TTLL3, NDUFB9, UBE2S, FARSA, SEMA7A, TAGLN2, NOL7, ZNF593, TIMM10, CD81, NHP2, ATAD3B, FOSL1, SLC25A10, CCDC124, WDR46, RPL38,
HGS, PTPRF, CTTN, SFT2D1, WDR77, KLF16, CORO7-PAM16, CDC42EP1, RPUSD1, PLEKHB2, EXTL3, MCRIP1, BCL2A1, ANTKMT, TROAP, C8orf33, PHB2, PSMC4, PRMT1, RPL37, PSME2, TEAD4, RNF26, RBM38, CIAO2B,
C19orf53, RELT, E2F4, SLC66A2, BATF, AHSA1, UQCRFS1, PSMC5, WDR74, LBHD1, TOMM22, CSNK2B, IMPDH2, SSNA1, DNAJA1, RACK1, PPAN-P2RY11, EXT1, GEMIN7, CHLSN, GNG5, DMAC1, MRPL41, RBM42, TXNRD2,
KIF2C, ALG3, PPP1R16A, PSMG4, TUBB2A, EIF6, PIEZO1, FKBP4, CCT3, LRWD1, PES1, EFEMP2, STK40, CD44, LTBR, EMC6, RPL31, ELOA, PLK1, SZRD1, PLOD1, CANT1, SMAD3, OTUB1, MRPS26,
MRPL13, SLC9A1, PSMB4, SLC7A5, PPP1R14B, PTTG1, TRNP1, TMED3, TUBB2B, BUD23, DDX39A, COX6A1, MPG, RPSA, LDHA, NME1-NME2, PQBP1, PYCR3, FKBP2, ATG101, GPX4, MRPL40, CCL4L2, SURF2, EXOSC4,
PSMD4, PSMB3, MRPL55, RPL35, NANS, SYNGR2, AKAP8L, FGF1, ERCC1, CALM3, B4GALT2, EIF3C, TP53RK, MICALL1, NUDT22, DHX37, SPNS1, PRELID1, RBM14-RBM4, GIT1, IL11, C19orf33, CCL4, NDUFC2, PDCD11,
TRABD, CAMK2N1, PRDX1, IPO4, DMKN, TAGLN, TSC22D4, DNTTIP1, RAB11A, SHC1, TOR1AIP2, COPE, MAP7D1, MRPS25, NEDD4L, ZMAT5, FLAD1, SWI5, EPHA2, DPH2, ELOB, JMJD6, HSD17B10, KIF1C, MYL12B,
BCL2L1, RFTN1, CCT2, TRAPPC4, POP7, CTU2, PRPF31, RNF181, PPDPF, TRAP1, MLXIP, CIB1, RBM8A, RPL36AL, AADAC, GPAA1, TMEM205, NLE1, GSTO1, PELP1, SNF8, EIF5AL1, BAK1, TIMM17B, MZT2B,
GLRX, NDUFV3, EMG1, TMEM184B, SELENOM, POLR2L, MRPL52, TSSC4, RRP7A, MRPL15, RNASEH2C, EGFL7, LRRC59, ATP6V1F, SIGMAR1, IRF3, HMG20B, MAD2L2, MTCH2, POLR2F, RPL29, MFGE8, GPSM1, ITGA5, FGFR1,
MRPL4, SURF4, TMEM147, TRMT112, RPL15, CIAO1, TACR1, CD320, IER2, XAGE1A, DUSP2, VIM, APRT, PTRH1, TRAF1, RNF126, CSRNP1, EIF2B3, PNO1, FLNC, QSOX1, TKT, SNRPD2, SLC19A1, TUFM,
PSMA7, CCT5, AATF, RFT1, KISS1, EMC9, ETV5, PTPN7, LYPLA2, FUOM, ABL2, SLTM, UBE2N, MRPL51, RHBDF2, IMPDH1, AMPD2, GGA1, ROMO1, YRDC, SLC2A1, ATG4B, PLAUR, TNFRSF12A, INF2,
MAGI1, PLEKHM2, EIF3M, HLA-A, MKNK2, LY6E, TPI1, BCS1L, MRM1, AIFM2, URM1, ESRRA, CLSTN1, CD59, SMTN, DUS1L, CAPZB, CCDC86, MRPL54, POLR2E, LRRFIP1, TIMM50, GRK6, PSMC2, ATF4,
AK2, MIIP, GSK3A, EMC3, RAB35, DNAJC5, RER1, FBXW5, GPN2, PIM3, MGST2, TRIM11, CDC34, CLPTM1, FAU, LGALS3, RANBP1, COX6B1, TSPAN17, ATP5F1D, RGS10, CDC42EP2, GCAT, CHMP1A, RPL26,
CST3, ATP5MF, BEND7, PSMA5, MAZ, AGO2, CBX6, ETHE1, PLXNA1, TPST1, STK11, VASP, S100A9, THBS1, IFFO2, FAHD2B, SNRPB, RPLP1, TRMU, MALSU1, WTIP, PPY, PITPNA, RPS27, EMILIN2,
RNF220, SHISA5, PINX1, DNMBP, WDR1, NECTIN2, FAM174C, PEA15, EIF3D, COX4I1, DNM2, RUVBL1, ATP13A2, TMA7, MROH6, USP36, PROSER2, MED15, SCYL1, PSMD3, CD63, CAPN15, TRPM2, FAM89B

Decreased expression (340):
EDN2, RRM2, PCLAF, SMIM29, TMSB4X, TPM1, BMP4, GINS2, CXCL14, PDLIM1, CRYAB, MAB21L4, DDB2, MCM6, IGFBP5, CDKN1C, MXD3, MCM5, HSD17B4, HAPLN1, MAGED1, FOXS1, HRCT1, ID1, TCF19,
PLCXD1, GADD45B, FEN1, MCM3, TMEM106C, SLC38A2, MUSK, ZNF580, LMCD1, HBP1, TP73, MINDY4, CTSL, TUBB, FXYD6-FXYD2, RAB11FIP4, MCM7, GSTM4, EEF1A1, TYMS, JUND, STMN1, ADGRG1, TMEM37, CDC45,
PLAC8, TRIR, SOX4, LRIG1, C1orf198, AP1M2, WDR76, TPGS2, CDPF1, CNPY4, HDAC5, HIRIP3, REXO2, WNT11, CDKN2C, TNS3, RPS27L, RARRES2, FAM111A, ZBTB5, RMI2, PLK2, DEPP1, E2F1, MAGED4B,
SLC33A2, AMIGO2, BEX3, ANXA8L1, MANEAL, RUSC1, SIVA1, ALOX5, PHLDA1, PARP14, KRT10, SPTB, RIMS3, NAP1L1, RHOBTB3, XPC, RPS4X, CDC6, TGFBI, NEFL, RHOB, ADNP, CIRBP, APOBEC3B, NREP,
COL1A1, F2R, GPRC5A, RBM5, SAC3D1, CITED2, KHK, CDK4, PER3, KRT75, DTYMK, NAT14, CENPM, ARHGEF40, C1QTNF2, XPO1, TMPO, ACKR3, FBXL15, NADK2, PTMA, IMPA2, CRIP2, SDR39U1, PINK1,
MELK, IDH2, PXMP2, LDLRAD4, IRS1, KLK6, IGF1R, MYL2, PSPH, SGCB, EDIL3, CCDC80, FSTL1, EIF4A2, MATR3, LRRN1, ZNF248, FZD2, ZNF467, ZXDB, SERPINH1, GABARAP, DDX17, ERBIN, DPYSL3,
NEIL1, DUT, NPC2, ZWINT, HNRNPD, FBXO5, CPA4, PARP2, HDGFL3, TFDP1, DSN1, TOP2A, CYB5A, VMP1, SUGCT, COMTD1, SUMO2, FDXR, LOXL4, AKIP1, JUP, RAB26, RASSF4, PPM1D, RHOBTB1,
UBE2L6, TMSB15B, DNMT1, MAGED2, TPD52L1, CDKN2D, E2F2, PIANP, RNF187, ZMIZ1, PLCD1, PLCE1, VAMP2, BIRC7, WASHC5, YWHAH, CCNL2, ZNF487, SH3BP5, SCX, QSER1, DERA, CAV1, ABLIM1, PARD6G,
PDXK, HAUS4, GLS2, USP1, SPACA6, TPT1, HMGN3, S100A4, ANP32B, TK2, POMZP3, DGCR8, PCIF1, ZNF749, ARPIN-AP3S2, TNNI3, ZSCAN9, HOXC6, RBBP4, YWHAQ, CFDP1, TSPAN31, SHFL, MFAP1, ALOX5AP,
SHOC1, ACOT1, CREB3L4, NRM, MDK, ERG28, ID3, COMMD9, RPS11, VPS35L, TNNT2, MYL6, FGF21, MFAP2, RPS16, UNG, GNAS, TK1, BABAM2, PIDD1, TGM1, ZFYVE26, CTSB, RBM23, HOXA7,
TCEAL2, NDN, SDC1, CCDC34, TRIP6, NCAPH2, COMMD7, POLD3, ARID1A, SPARC, PKD1L2, MAGEA1, GID8, GTPBP3, SLBP, ZNF16, SVIP, GMPR2, ARL6IP5, PKNOX1, PHGDH, POLA2, LRRC37B, NSD3, OBSL1,
ZNF395, SYTL1, SALL2, CBX2, TBC1D2, CCDC136, RPL5, TMEM98, SMCO4, LPIN1, SFRP1, CPSF4, CYTH3, S100PBP, ZDHHC4, CLPTM1L, DNAJC1, CHAF1B, TRIM16, HADH, CDT1, HAGHL, HUNK, KCNH2, RNF11,
HNRNPH2, UGP2, SYT12, CLDN4, RNF144A, WDR91, DHRS1, MTURN, PEX2, GPT2, EDRF1, INPP5D, GP6, PRSS16, DDX60L, GTF2IRD1, ANAPC11, NEURL1B, PDIA6, HMX2, PLAT, UXT, COL16A1, RGS9BP, PCOLCE,
OLFM2, KHDRBS1, ELAVL1, GLYAT, GINS1, NR2F2, CARHSP1, SRSF2, SNX5, FANCA, RNF213, SHMT2, MN1, CRADD, RPS28
